Ralimetinib dimesylate_NCI-H1792
Homo sapiens, Harmonizome dataset Tahoe Therapeutics Tahoe 100M Perturbation Atlas

Ralimetinib dimesylate perturbation in NCI-H1792 cell line (Tahoe Therapeutics)

Set type: drug perturbation
Association: gene-drug perturbation associations by differential expression of gene following drug perturbation
Measurement: gene expression by RNA-seq

Increased expression (100):
VIM, TMSB10, ANGPTL4, TIMP1, GPC6, GPRC5A, MT2A, RPS12, B2M, IFI6, RPS17, PRELID2, HSP90AA1, IFI44L, PCBP2, RBMS3, RPS19, ENO1, RPL36, RPL37A, LDHA, RPS3, IFITM3, KTN1, FTL,
NAV2, GBE1, ADAMTS14, EIF2AK2, TRIO, AKAP12, PARP14, ITPR1, FAM13A, SAMD9, EHBP1, AADAC, USP34, RNF213, IMMP2L, RPLP2, SLC41A2, SDK1, IFITM1, ISG15, SP100, MAGI2, EXOC4, BIRC3, TMTC2,
C1R, BPTF, XRN1, BABAM2, MX2, PLIN2, DOCK10, PLOD2, ZC3HAV1, ASCC3, ALCAM, ZBTB20, RPS27, RAB13, GNGT1, LOC102724023, PLEKHA4, GALNT18, PDGFA, RPL35A, SKAP2, RPS8, CDK19, ENO2, INPP4B,
UACA, RPL18, KCNQ5, AKAP9, VEGFA, MECOM, SLC25A37, MX1, ANKIB1, S100A6, SCAPER, SOX4, CALD1, TNFAIP2, STAT1, SEPTIN2, MYADM, DPYD, NFE2L1, NFKBIA, RPL31, NAP1L1, SMYD3, RUNX1, CTSC

Decreased expression (100):
- GAPDH (glyceraldehyde-3-phosphate dehydrogenase)
- HSP90B1 (heat shock protein 90 beta family member 1)
- HSPA5 (heat shock protein family A (Hsp70) member 5)
- NAMPT (nicotinamide phosphoribosyltransferase)
- CD44 (CD44 molecule (IN blood group))
- GLCCI1 (glucocorticoid induced 1)
- CD55 (CD55 molecule (Cromer blood group))
- GOLGA4 (golgin A4)
- ELL2 (elongation factor for RNA polymerase II 2)
- P4HB (prolyl 4-hydroxylase subunit beta)
- RBM39 (RNA binding motif protein 39)
- MAP4K4 (mitogen-activated protein kinase kinase kinase kinase 4)
- RICTOR (RPTOR independent companion of MTOR complex 2)
- SPRED2 (sprouty related EVH1 domain containing 2)
- RAB1A (RAB1A, member RAS oncogene family)
- FN1 (fibronectin 1)
- NRP1 (neuropilin 1)
- CANX (calnexin)
- GRB10 (growth factor receptor bound protein 10)
- LMAN1 (lectin, mannose binding 1)
- RAP1B (RAP1B, member of RAS oncogene family)
- JMJD1C (jumonji domain containing 1C)
- LOX (lysyl oxidase)
- PDE4D (phosphodiesterase 4D)
- KDM2A (lysine demethylase 2A)
- SPAG9 (sperm associated antigen 9)
- UBC (ubiquitin C)
- KDM3A (lysine demethylase 3A)
- HMGA2 (high mobility group AT-hook 2)
- FNDC3B (fibronectin type III domain containing 3B)
- PTGS2 (prostaglandin-endoperoxide synthase 2)
- NHS (NHS actin remodeling regulator)
- ITGB1 (integrin subunit beta 1)
- CSGALNACT1 (chondroitin sulfate N-acetylgalactosaminyltransferase 1)
- IGFBP3 (insulin like growth factor binding protein 3)
- SEC31A (SEC31 homolog A, COPII component)
- NDRG1 (N-myc downstream regulated 1)
- OSMR (oncostatin M receptor)
- CALU (calumenin)
- TM4SF1 (transmembrane 4 L six family member 1)
- FTH1 (ferritin heavy chain 1)
- TMEM263 (transmembrane protein 263)
- SIPA1L1 (signal induced proliferation associated 1 like 1)
- UBE2H (ubiquitin conjugating enzyme E2 H)
- NR3C1 (nuclear receptor subfamily 3 group C member 1)
- MARCHF6 (membrane associated ring-CH-type finger 6)
- PABPC1 (poly(A) binding protein cytoplasmic 1)
- RAB27B (RAB27B, member RAS oncogene family)
- UBR5 (ubiquitin protein ligase E3 component n-recognin 5)
- CLTC (clathrin heavy chain)
- ARIH1 (ariadne RBR E3 ubiquitin protein ligase 1)
- WWTR1 (WW domain containing transcription regulator 1)
- WAC (WW domain containing adaptor with coiled-coil)
- ANTXR2 (ANTXR cell adhesion molecule 2)
- MAP3K2 (mitogen-activated protein kinase kinase kinase 2)
- EEF2 (eukaryotic translation elongation factor 2)
- AKAP13 (A-kinase anchoring protein 13)
- USP3 (ubiquitin specific peptidase 3)
- PID1 (phosphotyrosine interaction domain containing 1)
- PSD3 (pleckstrin and Sec7 domain containing 3)
- NPC1 (NPC intracellular cholesterol transporter 1)
- PALM2AKAP2 (PALM2 and AKAP2 fusion)
- HIF1A (hypoxia inducible factor 1 subunit alpha)
- SETD5 (SET domain containing 5)
- H1-0 (H1.0 linker histone)
- AHNAK (AHNAK nucleoprotein)
- ARF4 (ARF GTPase 4)
- GFPT1 (glutamine--fructose-6-phosphate transaminase 1)
- GLG1 (golgi glycoprotein 1)
- ANKRD17 (ankyrin repeat domain 17)
- ZEB2 (zinc finger E-box binding homeobox 2)
- WLS (Wnt ligand secretion mediator)
- LOC112694756 (uncharaterized LOC112694756)
- RAB5A (RAB5A, member RAS oncogene family)
- YBX1 (Y-box binding protein 1)
- SRP54 (signal recognition particle 54)
- FBXO11 (F-box protein 11)
- CNOT2 (CCR4-NOT transcription complex subunit 2)
- VCL (vinculin)
- PHLDA1 (pleckstrin homology like domain family A member 1)
- EIF1 (eukaryotic translation initiation factor 1)
- ZFAND3 (zinc finger AN1-type containing 3)
- IER3 (immediate early response 3)
- RERE (arginine-glutamic acid dipeptide repeats)
- DYRK1A (dual specificity tyrosine phosphorylation regulated kinase 1A)
- MAP1LC3B (microtubule associated protein 1 light chain 3 beta)
- FOXO3 (forkhead box O3)
- COPA (coat protein complex I subunit alpha)
- ARF1 (ARF GTPase 1)
- PDIA4 (protein disulfide isomerase family A member 4)
- RABGEF1 (RAB guanine nucleotide exchange factor 1)
- SRGAP1 (SLIT-ROBO Rho GTPase activating protein 1)
- MIS18BP1 (MIS18 binding protein 1)
- TRPC4AP (transient receptor potential cation channel subfamily C member 4 associated protein)
- PARD3 (par-3 family cell polarity regulator)
- SMAD3 (SMAD family member 3)
- TBC1D8 (TBC1 domain family member 8)
- ECE1 (endothelin converting enzyme 1)
- ACBD3 (acyl-CoA binding domain containing 3)
- ATXN1 (ataxin 1)
